Gene set: Pimozide_SW 1271
Species: Homo sapiens
Database: Harmonizome dataset Tahoe Therapeutics Tahoe 100M Perturbation Atlas
Description: Pimozide perturbation in SW 1271 cell line (Tahoe Therapeutics)
Set type: drug perturbation
Association: gene-drug perturbation associations by differential expression of gene following drug perturbation
Measurement: gene expression by RNA-seq

Increased expression (100):
- GAPDH (glyceraldehyde-3-phosphate dehydrogenase)
- IGFBP3 (insulin like growth factor binding protein 3)
- LDHA (lactate dehydrogenase A)
- PKM (pyruvate kinase M1/2)
- FTH1 (ferritin heavy chain 1)
- WAC (WW domain containing adaptor with coiled-coil)
- EEF1G (eukaryotic translation elongation factor 1 gamma)
- SREK1 (splicing regulatory glutamic acid and lysine rich protein 1)
- EGR1 (early growth response 1)
- NUP58 (nucleoporin 58)
- TAF1D (TATA-box binding protein associated factor, RNA polymerase I subunit D)
- FNDC3B (fibronectin type III domain containing 3B)
- PHLDB2 (pleckstrin homology like domain family B member 2)
- ESYT2 (extended synaptotagmin 2)
- SOD2 (superoxide dismutase 2)
- EEF2 (eukaryotic translation elongation factor 2)
- NAMPT (nicotinamide phosphoribosyltransferase)
- DERA (deoxyribose-phosphate aldolase)
- ZC3HAV1 (zinc finger CCCH-type containing, antiviral 1)
- PRPF8 (pre-mRNA processing factor 8)
- RPL4 (ribosomal protein L4)
- TRA2A (transformer 2 alpha homolog)
- UBR4 (ubiquitin protein ligase E3 component n-recognin 4)
- GIGYF2 (GRB10 interacting GYF protein 2)
- COPG1 (coat protein complex I subunit gamma 1)
- ABL1 (ABL proto-oncogene 1, non-receptor tyrosine kinase)
- AKAP13 (A-kinase anchoring protein 13)
- ATP13A3 (ATPase 13A3)
- KDM6A (lysine demethylase 6A)
- MIS18BP1 (MIS18 binding protein 1)
- IFIT2 (interferon induced protein with tetratricopeptide repeats 2)
- HDLBP (high density lipoprotein binding protein)
- INSIG1 (insulin induced gene 1)
- WSB1 (WD repeat and SOCS box containing 1)
- P4HA1 (prolyl 4-hydroxylase subunit alpha 1)
- FKBP10 (FKBP prolyl isomerase 10)
- PARP8 (poly(ADP-ribose) polymerase family member 8)
- HILPDA (hypoxia inducible lipid droplet associated)
- LOC112694756 (uncharaterized LOC112694756)
- NUP153 (nucleoporin 153)
- CNOT1 (CCR4-NOT transcription complex subunit 1)
- RNASEH2A (ribonuclease H2 subunit A)
- TTK (TTK protein kinase)
- NUP98 (nucleoporin 98 and 96 precursor)
- NCOR1 (nuclear receptor corepressor 1)
- CCDC88A (coiled-coil and HOOK domain protein 88A)
- CNOT2 (CCR4-NOT transcription complex subunit 2)
- EXOC5 (exocyst complex component 5)
- BDP1 (BDP1 general transcription factor IIIB subunit)
- PER1 (period circadian regulator 1)
- MCTP1 (multiple C2 and transmembrane domain containing 1)
- SETD5 (SET domain containing 5)
- LRRFIP2 (LRR binding FLII interacting protein 2)
- ARID1A (AT-rich interaction domain 1A)
- EIF4G2 (eukaryotic translation initiation factor 4 gamma 2)
- TBC1D23 (TBC1 domain family member 23)
- RABGEF1 (RAB guanine nucleotide exchange factor 1)
- AP1G1 (adaptor related protein complex 1 subunit gamma 1)
- P4HB (prolyl 4-hydroxylase subunit beta)
- PTBP1 (polypyrimidine tract binding protein 1)
- ARIH1 (ariadne RBR E3 ubiquitin protein ligase 1)
- DPM1 (dolichyl-phosphate mannosyltransferase subunit 1, catalytic)
- DDX46 (DEAD-box helicase 46)
- ZBTB10 (zinc finger and BTB domain containing 10)
- BSG (basigin (Ok blood group))
- SPAG9 (sperm associated antigen 9)
- YTHDF3 (YTH N6-methyladenosine RNA binding protein F3)
- SEC24A (SEC24 homolog A, COPII component)
- FLNA (filamin A)
- TNKS (tankyrase)
- RICTOR (RPTOR independent companion of MTOR complex 2)
- RNASE3 (ribonuclease A family member 3)
- AKAP9 (A-kinase anchoring protein 9)
- AHCTF1 (AT-hook containing transcription factor 1)
- GPR107 (G protein-coupled receptor 107)
- TPST1 (tyrosylprotein sulfotransferase 1)
- REL (REL proto-oncogene, NF-kB subunit)
- MAD1L1 (mitotic arrest deficient 1 like 1)
- SS18 (SS18 subunit of BAF chromatin remodeling complex)
- MCL1 (MCL1 apoptosis regulator, BCL2 family member)
- HELZ (helicase with zinc finger)
- NONO (non-POU domain containing octamer binding)
- ZNF207 (zinc finger protein 207)
- IPO11 (importin 11)
- ZFR (zinc finger RNA binding protein)
- CCNL1 (cyclin L1)
- NR1D1 (nuclear receptor subfamily 1 group D member 1)
- ATXN2L (ataxin 2 like)
- PTPN14 (protein tyrosine phosphatase non-receptor type 14)
- G3BP1 (G3BP stress granule assembly factor 1)
- OGFRL1 (opioid growth factor receptor like 1)
- SEPTIN2 (septin 2)
- CPSF6 (cleavage and polyadenylation specific factor 6)
- QSER1 (glutamine and serine rich 1)
- PDS5A (PDS5 cohesin associated factor A)
- TENT4A (terminal nucleotidyltransferase 4A)
- ARL8B (ARF like GTPase 8B)
- SLC30A7 (solute carrier family 30 member 7)
- TBK1 (TANK binding kinase 1)
- TNPO1 (transportin 1)

Decreased expression (100):
- HSP90AA1 (heat shock protein 90 alpha family class A member 1)
- VIM (vimentin)
- HSP90B1 (heat shock protein 90 beta family member 1)
- TMSB10 (thymosin beta 10)
- UACA (uveal autoantigen with coiled-coil domains and ankyrin repeats)
- MACF1 (microtubule actin crosslinking factor 1)
- IMMP2L (inner mitochondrial membrane peptidase subunit 2)
- TPT1 (tumor protein, translationally-controlled 1)
- AHNAK (AHNAK nucleoprotein)
- SMYD3 (SET and MYND domain containing 3)
- DST (dystonin)
- ZBTB20 (zinc finger and BTB domain containing 20)
- CALM1 (calmodulin 1)
- PITPNC1 (phosphatidylinositol transfer protein cytoplasmic 1)
- PTMA (prothymosin alpha)
- CALM2 (calmodulin 2)
- HNRNPH1 (heterogeneous nuclear ribonucleoprotein H1)
- HSP90AB1 (heat shock protein 90 alpha family class B member 1)
- AKAP12 (A-kinase anchoring protein 12)
- ITGA2 (integrin subunit alpha 2)
- ATM (ATM serine/threonine kinase)
- MT2A (metallothionein 2A)
- GOLGA4 (golgin A4)
- ASPH (aspartate beta-hydroxylase)
- HMGA2 (high mobility group AT-hook 2)
- ANO6 (anoctamin 6)
- NPM1 (nucleophosmin 1)
- RORA (RAR related orphan receptor A)
- PALM2AKAP2 (PALM2 and AKAP2 fusion)
- GOLGB1 (golgin B1)
- SDC4 (syndecan 4)
- HNRNPA2B1 (heterogeneous nuclear ribonucleoprotein A2/B1)
- IGF2BP3 (insulin like growth factor 2 mRNA binding protein 3)
- YWHAZ (tyrosine 3-monooxygenase/tryptophan 5-monooxygenase activation protein zeta)
- PYGL (glycogen phosphorylase L)
- ELL2 (elongation factor for RNA polymerase II 2)
- TPM4 (tropomyosin 4)
- ITGB1 (integrin subunit beta 1)
- FMN1 (formin 1)
- AP3B1 (adaptor related protein complex 3 subunit beta 1)
- SCAPER (S-phase cyclin A associated protein in the ER)
- MAPKAP1 (MAPK associated protein 1)
- ZBTB38 (zinc finger and BTB domain containing 38)
- OGA (O-GlcNAcase)
- SEMA4B (semaphorin 4B)
- ARL6IP1 (ARL6 interacting reticulophagy regulator 1)
- RBM39 (RNA binding motif protein 39)
- UBE2E2 (ubiquitin conjugating enzyme E2 E2)
- FBXL7 (F-box and leucine rich repeat protein 7)
- COPB1 (coat protein complex I subunit beta 1)
- BCAS3 (BCAS3 microtubule associated cell migration factor)
- FBXL17 (F-box and leucine rich repeat protein 17)
- CPNE1 (copine 1)
- MBD5 (methyl-CpG binding domain protein 5)
- DCBLD2 (discoidin, CUB and LCCL domain containing 2)
- ZC3H13 (zinc finger CCCH-type containing 13)
- PRRC2C (proline rich coiled-coil 2C)
- PTK2 (protein tyrosine kinase 2)
- HSPA5 (heat shock protein family A (Hsp70) member 5)
- KIF5B (kinesin family member 5B)
- CEP57 (centrosomal protein 57)
- RPS25 (ribosomal protein S25)
- NIBAN2 (niban apoptosis regulator 2)
- LMO7 (LIM domain 7)
- EXOC4 (exocyst complex component 4)
- THSD4 (thrombospondin type 1 domain containing 4)
- SERPINE2 (serpin family E member 2)
- NDRG1 (N-myc downstream regulated 1)
- TOP2A (DNA topoisomerase II alpha)
- ERC1 (ELKS/RAB6-interacting/CAST family member 1)
- TAS2R14 (taste 2 receptor member 14)
- BOD1L1 (biorientation of chromosomes in cell division 1 like 1)
- KTN1 (kinectin 1)
- RPS12 (ribosomal protein S12)
- SYNJ2 (synaptojanin 2)
- VPS13C (vacuolar protein sorting 13 homolog C)
- ANGPTL4 (angiopoietin like 4)
- RPS17 (ribosomal protein S17)
- TAF15 (TATA-box binding protein associated factor 15)
- VCL (vinculin)
- KCNMA1 (potassium calcium-activated channel subfamily M alpha 1)
- ATP9B (ATPase phospholipid transporting 9B)
- CAP1 (cyclase associated actin cytoskeleton regulatory protein 1)
- SMAD3 (SMAD family member 3)
- RPLP0 (ribosomal protein lateral stalk subunit P0)
- DOCK4 (dedicator of cytokinesis 4)
- RAI14 (retinoic acid induced 14)
- BCAR3 (BCAR3 adaptor protein, NSP family member)
- H3-3B (H3.3 histone B)
- CD2AP (CD2 associated protein)
- BBX (BBX high mobility group box domain containing)
- UMAD1 (UBAP1-MVB12-associated (UMA) domain containing 1)
- MYO9B (myosin IXB)
- SEMA3A (semaphorin 3A)
- PUM2 (pumilio RNA binding family member 2)
- VMP1 (vacuole membrane protein 1)
- DPYD (dihydropyrimidine dehydrogenase)
- EHMT1 (euchromatic histone lysine methyltransferase 1)
- BASP1 (brain abundant membrane attached signal protein 1)
- BLTP1 (bridge-like lipid transfer protein family member 1)
